Gene list: CPC013 HT29 6H-geldanamycin-10.0
Species: Homo sapiens
Database: Enrichr library LINCS L1000 Chem Pert
Set type: genes differentially expressed after treatment with a drug or compound
Resource: https://clue.io/

Up-regulated or higher (24):
SMARCD2 ERLIN1 HSPH1 TMEM267 MELK POLG2 RITA1 COL11A2 AURKA FNBP1 ZNF586 CNGB3 NREP STIMATE IGHM EML3 HSP90B1 CHAF1B PHGDH DICER1 EDA RNH1 CENPC BSPRY

Down-regulated or lower (20):
AMDHD2, ARHGEF18, ATP2B1, BMP7, CARMIL1, COPS7B, COPS8, DNAH3, ECPAS, HTR3A, KHK, KIAA0319L, LSM14A, MTCL1, NPRL3, PGAM1, PIGF, SHTN1, TANC2, TM4SF1
